Organism: Homo sapiens
Source: Enrichr library LINCS L1000 Chem Pert
Set type: genes differentially expressed after treatment with a drug or compound
Resource: https://clue.io/

Up-regulated or higher (28):
TFF1, HMGB2, TM4SF1, SORD, MAN2B1, DDAH1, STC1, ADAMTS1, GSTM3, GOLGA8B, EPCAM, CPVL, MYO1B, ADM, SLC2A3, CDKN1B, PDCD4, TFAP2B, ADO, SFRP1, CXADR, SGK1, SATB1, ZDHHC6, POLG2,
NAV2, PDZK1, ANO10

Down-regulated or lower (45):
RCAN2, SFN, RSAD2, RPP38, SH3BGRL, MAN1A1, SYNGR3, YTHDF1, CX3CR1, PDGFA, TSPAN7, ENO1, COLEC12, CA1, AMIGO2, TNFAIP6, XIST, PDGFC, NIBAN1, S100A6, RNF167, IGL, ITM2A, TLR4, LRRC17,
RNASE1, MAP4K4, AQP1, LTF, FN1, HES1, CFB, SPARCL1, APOBEC3G, CAMK2N1, C6orf62, IFI44L, AKR1C1, FRZB, C3, CA2, RNASE6, PCK1, AKR1C2, TNNT1

Set: LJP005 BT20 3H-dovitinib-0.37
